# Differentially Expressed Insoluble Proteins In Hippocampus Of 12 Wk R6/2 Mice PXD004973

Organism: Mus musculus
Source: Enrichr library HDSigDB Mouse 2021
Set type: gene signatures collected for Huntington's disease research
Resource: https://www.hdinhd.org/

Genes (144):
- Aco2 (aconitase 2, mitochondrial)
- Acvr1b (activin A receptor, type 1B)
- Adcy9 (adenylate cyclase 9)
- Agap2 (ArfGAP with GTPase domain, ankyrin repeat and PH domain 2)
- Alb (albumin)
- Alcam (activated leukocyte cell adhesion molecule)
- Als2 (alsin Rho guanine nucleotide exchange factor)
- Ap1m1 (adaptor-related protein complex AP-1, mu subunit 1)
- Ap1m2 (adaptor protein complex AP-1, mu 2 subunit)
- Ap2s1 (adaptor-related protein complex 2, sigma 1 subunit)
- Apex1 (apurinic/apyrimidinic endonuclease 1)
- Api5 (apoptosis inhibitor 5)
- Arglu1 (arginine and glutamate rich 1)
- Arhgap44 (Rho GTPase activating protein 44)
- Arhgdib (Rho, GDP dissociation inhibitor beta)
- Arvcf (armadillo repeat gene deleted in velocardiofacial syndrome)
- Atp1a3 (ATPase, Na+/K+ transporting, alpha 3 polypeptide)
- Atp1b1 (ATPase, Na+/K+ transporting, beta 1 polypeptide)
- Atp4a (ATPase, H+/K+ exchanging, gastric, alpha polypeptide)
- Atp6v1a (ATPase, H+ transporting, lysosomal V1 subunit A)
- Atp6v1b2 (ATPase, H+ transporting, lysosomal V1 subunit B2)
- Basp1 (brain abundant, membrane attached signal protein 1)
- Bcar1 (breast cancer anti-estrogen resistance 1)
- Begain (brain-enriched guanylate kinase-associated)
- Brsk1 (BR serine/threonine kinase 1)
- Brwd1 (bromodomain and WD repeat domain containing 1)
- Cacng8 (calcium channel, voltage-dependent, gamma subunit 8)
- Camsap3 (calmodulin regulated spectrin-associated protein family, member 3)
- Cct4 (chaperonin containing TCP1 subunit 4)
- Cdh15 (cadherin 15)
- Cdyl2 (chromodomain protein, Y chromosome-like 2)
- Cenpv (centromere protein V)
- Chd2 (chromodomain helicase DNA binding protein 2)
- Chd4 (chromodomain helicase DNA binding protein 4)
- Cit (citron)
- Clcn4 (chloride channel, voltage-sensitive 4)
- Cltc (clathrin heavy chain)
- Dact3 (dishevelled-binding antagonist of beta-catenin 3)
- Des (desmin)
- Dnm1 (dynamin 1)
- Eef1d (eukaryotic translation elongation factor 1 delta)
- Eef2 (eukaryotic translation elongation factor 2)
- Eif4g1 (eukaryotic translation initiation factor 4, gamma 1)
- Eif4g3 (eukaryotic translation initiation factor 4 gamma, 3)
- Erc2 (ELKS/RAB6-interacting/CAST family member 2)
- Fam32a (family with sequence similarity 32, member A)
- Gapvd1 (GTPase activating protein and VPS9 domains 1)
- Gnl1 (guanine nucleotide binding protein-like 1)
- Gpam (glycerol-3-phosphate acyltransferase, mitochondrial)
- Gpd1 (glycerol-3-phosphate dehydrogenase 1 (soluble))
- Gprasp1 (G protein-coupled receptor associated sorting protein 1)
- Herc2 (HECT and RLD domain containing E3 ubiquitin protein ligase 2)
- Hspa8 (heat shock protein family A (Hsp70) member 8)
- Igbp1 (immunoglobulin (CD79A) binding protein 1)
- Inpp5j (inositol polyphosphate 5-phosphatase J)
- Kif3b (kinesin family member 3B)
- Kifc3 (kinesin family member C3)
- Krt33a (keratin 33A)
- Krt35 (keratin 35)
- Lama2 (laminin, alpha 2)
- Lamb2 (laminin, beta 2)
- Lamc3 (laminin gamma 3)
- Lcp1 (lymphocyte cytosolic protein 1)
- Macf1 (microtubule-actin crosslinking factor 1)
- Map2k4 (mitogen-activated protein kinase kinase 4)
- Map3k12 (mitogen-activated protein kinase kinase kinase 12)
- Map3k15 (mitogen-activated protein kinase kinase kinase 15)
- Map3k6 (mitogen-activated protein kinase kinase kinase 6)
- Map6 (microtubule-associated protein 6)
- Map7d2 (MAP7 domain containing 2)
- Mars1 (methionine-tRNA synthetase 1)
- Mcat (malonyl CoA:ACP acyltransferase (mitochondrial))
- Mdh1 (malate dehydrogenase 1, NAD (soluble))
- Mdh2 (malate dehydrogenase 2, NAD (mitochondrial))
- Megf10 (multiple EGF-like-domains 10)
- Mtch1 (mitochondrial carrier 1)
- Mtmr10 (myotubularin related protein 10)
- Mx2 (MX dynamin-like GTPase 2)
- Npm1 (nucleophosmin 1)
- Nsf (N-ethylmaleimide sensitive fusion protein)
- Numa1 (nuclear mitotic apparatus protein 1)
- Opa1 (OPA1, mitochondrial dynamin like GTPase)
- Osbp (oxysterol binding protein)
- Pabpc1 (poly(A) binding protein, cytoplasmic 1)
- Pabpc1l (poly(A) binding protein, cytoplasmic 1-like)
- Pabpc5 (poly(A) binding protein, cytoplasmic 5)
- Pafah1b2 (platelet-activating factor acetylhydrolase, isoform 1b, subunit 2)
- Pgk1 (phosphoglycerate kinase 1)
- Pgk2 (phosphoglycerate kinase 2)
- Phip (pleckstrin homology domain interacting protein)
- Pigb (phosphatidylinositol glycan anchor biosynthesis, class B)
- Pllp (plasma membrane proteolipid)
- Pml (promyelocytic leukemia)
- Ppp3ca (protein phosphatase 3, catalytic subunit, alpha isoform)
- Prrc2a (proline-rich coiled-coil 2A)
- Pygb (brain glycogen phosphorylase)
- Rac1 (Rac family small GTPase 1)
- Rasa3 (RAS p21 protein activator 3)
- Rbbp7 (retinoblastoma binding protein 7, chromatin remodeling factor)
- Reln (reelin)
- Rfc3 (replication factor C (activator 1) 3)
- Rnps1 (RNA binding protein with serine rich domain 1)
- Rock2 (Rho-associated coiled-coil containing protein kinase 2)
- Rpl10a (ribosomal protein L10A)
- Rpl23a (ribosomal protein L23A)
- Rpl26 (ribosomal protein L26)
- Rpl5 (ribosomal protein L5)
- Rps14 (ribosomal protein S14)
- Rps18 (ribosomal protein S18)
- Rps27a (ribosomal protein S27A)
- Rps3 (ribosomal protein S3)
- Samhd1 (SAM domain and HD domain, 1)
- Scamp1 (secretory carrier membrane protein 1)
- Septin2 (septin 2)
- Shank3 (SH3 and multiple ankyrin repeat domains 3)
- Slc25a5 (solute carrier family 25 (mitochondrial carrier, adenine nucleotide translocator), member 5)
- Slc4a4 (solute carrier family 4 (anion exchanger), member 4)
- Sltm (SAFB-like, transcription modulator)
- Smarcc2 (SWI/SNF related BAF chromatin remodeling complex subunit C2)
- Snrpd2 (small nuclear ribonucleoprotein D2)
- Spcs2 (signal peptidase complex subunit 2 homolog (S. cerevisiae))
- Speg (SPEG complex locus)
- Sptbn4 (spectrin beta, non-erythrocytic 4)
- Srcin1 (SRC kinase signaling inhibitor 1)
- Srgap3 (SLIT-ROBO Rho GTPase activating protein 3)
- Stum (mechanosensory transduction mediator)
- Syp (synaptophysin)
- Tanc1 (tetratricopeptide repeat, ankyrin repeat and coiled-coil containing 1)
- Taok1 (TAO kinase 1)
- Taok3 (TAO kinase 3)
- Tln2 (talin 2)
- Tlr8 (toll-like receptor 8)
- Tra2a (transformer 2 alpha)
- Trpc4ap (transient receptor potential cation channel, subfamily C, member 4 associated protein)
- Uba52 (ubiquitin A-52 residue ribosomal protein fusion product 1)
- Ubb (ubiquitin B)
- Ubc (ubiquitin C)
- Vdac3 (voltage-dependent anion channel 3)
- Vim (vimentin)
- Vps26b (VPS26 retromer complex component B)
- Vps35 (VPS35 retromer complex component)
- Wdr7 (WD repeat domain 7)
- Xpo7 (exportin 7)
- Zdhhc8 (zinc finger, DHHC domain containing 8)
